Organism: Homo sapiens
Source: BioGRID ORCS
Library: Avana (CRISPRn, knockout, Cas9)
Format: Pool, negative selection
Genes scored: 17670
Analysis: CERES
Hit criterion: Score.2 (FDR) < 0.05
Study: Meyers RM (2017), PMID 29083409

Hits (1964):
PSMB3, PSMA1, CCT3, YARS1, SNRPD1, GINS2, SMU1, SNRPF, UTP4, DYNLRB1, POLR3A, SARS1, SNRNP200, PSMA2, PSMA6, UTP15, AIRIM, EIF2S1, RAN, PPWD1, PWP2, DPAGT1, DDX55, RPS17, VCP,
PSMB5, CHAF1B, ATP6V1F, POLR1C, PSMA5, POLR3B, PSMD7, CDK1, CDK7, MAK16, KIF11, PSMB4, DTYMK, MASTL, PSMD14, CDC16, RABGGTB, PHF5A, BIRC5, CDC123, NIP7, SRSF2, POLR2L, POLR2J, POLR2E,
XAB2, ATP6V0C, LSM2, PRPF19, RACK1, DHX37, NUDT21, POLR2I, WEE1, NEDD8, ATP6V1B2, NCBP2, SNRPB, CLTC, CDC45, PRPF38A, METTL16, ANKLE2, TRMT112, PSMA3, LYRM4, TXNL4A, RFC2, SNAPC5, KARS1,
RPS13, MIS18A, WDR12, DONSON, PAFAH1B1, PFDN2, CIAO1, NEDD1, PSMA4, POLR2B, SNU13, RPL12, SNRPD2, SS18L2, POLR2A, RPL23, SPC24, ECT2, CHEK1, POLR3H, LTO1, TIMM10, RRM1, TRNT1, EEF2,
PUF60, VPS25, HNRNPK, PDRG1, RRM2, CCT4, MTBP, CPSF4, RPL14, RPS20, SF3A2, SF1, BUD31, FARSB, DDX56, RNGTT, INTS9, MRTO4, TBC1D3C, ETF1, CTDP1, BUB3, INTS11, UBTF, SF3B3,
DBR1, POLR1A, RPS9, SYS1, TUBB, RBM22, RPL18, PSMD13, ESPL1, SBDS, GUK1, ARL2, DDX49, SOD1, RPL11, KPNB1, GGPS1, GPN1, SNRPA1, SF3B4, PRELID1, WDR18, CDC23, MMS22L, WDR74,
ATP2A2, NUF2, NARS1, RPS6, RPS16, MCM6, RFC3, UBL5, ACTR1A, AURKB, RRP12, NOP58, CARS1, SF3A1, BUD23, URB1, EARS2, TXN, RPL37, RPS29, WDR43, RSL24D1, SDE2, COPA, RTCB,
IARS2, SSU72, PRPF8, PRMT1, BRF2, TUBG1, ACTL6A, SNRNP25, RUVBL2, GINS4, ORC6, LUC7L3, UBE2N, USP36, RPL27, WDR75, SNRPE, ECD, TSR1, RUVBL1, LARS2, AARS1, RPL5, ANAPC11, RPL18A,
COPB2, ALG11, POLR3K, DCTN5, DTL, U2AF1, MARS2, MAGOH, PPP4C, CDIPT, RPP21, PRPF31, SAE1, TRAPPC3, RSL1D1, TOP2A, DYNC1I2, CLP1, DDB1, CSE1L, RPS11, ARIH1, RPL7, FEN1, SPOUT1,
DDX54, MRPL21, OSGEP, IMP4, SMC2, TARS1, CIAO2B, TIMELESS, RPLP2, RPL19, SLU7, NOP9, RPS15A, DNAJC17, CLNS1A, COPS5, RNPC3, CDC5L, DYNC1H1, ISCU, RPL24, ZMAT2, PCNA, GAPDH, EIF3CL,
ALDOA, WDR82, DUT, SEC61A1, DHX15, PSMC3, EIF4A3, MCM5, UTP20, YJU2, RPL4, HARS1, FBL, EPRS1, HSPA9, IARS1, RPL8, CDC20, PSMD4, MED8, CDCA8, WDR55, SRSF7, CCT2, EIF3A,
TARS2, TAF1C, YARS2, LSM8, HEATR1, NUP93, CPSF1, SF3B5, DDX47, RPL3, RPF2, LONP1, RACGAP1, PELP1, POLD3, PRC1, PSMB2, CDK9, NCBP1, XPO1, MCM4, METTL14, CDC27, SBNO1, CSNK2B,
BUB1B, TUT1, PDCD2, NELFB, MARS1, TBCB, ERH, POLE, EXOSC8, RPL10A, PSMB7, MVK, LRR1, MTREX, PPP2R1A, RPAP1, POLR2D, PRIM1, PLK1, RCC1, CENPN, RABGGTA, RPE, LSM6, EXOSC5,
CHMP2A, DHX8, COPS3, NDC80, RPLP0, NOP2, PYROXD1, EFTUD2, SPRTN, GTF2A2, RAE1, ATP6V0B, MMS19, NFS1, TXNRD1, KRR1, COPB1, RANGAP1, EIF3I, PPP1R12A, CRCP, WDR1, TBL3, U2AF2, NCAPG,
TTC27, ZCRB1, RPA3, QARS1, CIAO3, MCM7, WDR3, RPA1, UBA2, SAP30BP, HAUS5, SMC3, FCF1, TOE1, RBBP5, WDR77, INTS3, DHFR, LSM7, SUPT6H, SNRPC, VARS1, ATP6V1G1, CHMP3, TFB2M,
SRSF3, AK6, GTF2B, GPN3, RAD21, KIF23, PSMD3, DNM2, TONSL, CWC22, VARS2, POP5, NMD3, ABCE1, EIF5, SCAP, POLR2G, GPN2, TRRAP, CNIH4, BANF1, THAP1, HAUS1, POLD1, USP5,
PSMA7, RBM8A, PRPF6, FAU, NSMCE1, NUTF2, RAD9A, PSMC5, DDX10, RPL17, COPS6, CPSF3, MED30, GINS1, TUBGCP2, CDC7, CHMP5, TOMM22, PMPCB, ZPR1, AFG2B, NOP16, TBC1D3H, TCP1, GTPBP4,
EXOSC10, PABPC1, TRIAP1, RPS14, WBP11, PSMG4, NOL10, DHDDS, FOXD4, POLE2, PKMYT1, RFC5, PHB1, GFM1, ANAPC4, MED4, DHX33, PES1, TBCD, SNW1, RPL9, EIF1AD, DOHH, MTPAP, EIF3G,
CCT8, SLC39A7, PRELID3B, NOP10, MCM2, TFRC, PCBP1, NUP133, PPAN, PDCD11, VPS28, NAT10, BMS1, IMP3, EXOSC2, PPP2CA, TOP3A, TANGO6, POLR2C, SYMPK, POLR1B, RPS23, MRPS6, RPS19, ISY1,
MRPS21, CENPW, MRPL43, EMC7, CNOT3, MDN1, SRBD1, PLK4, ACTR6, CKAP5, NAA15, SARS2, GSPT1, SHQ1, ILF3, PIK3C3, BYSL, BRIX1, SNRNP35, ZNF830, UBE2I, RPL32, TAF6, FDXR, RBM14,
PGS1, SNRNP27, YKT6, PHB2, SSRP1, CSTF1, CTCF, CFAP298, URI1, SFPQ, NSA2, ALG1, ARMC7, PCID2, ALG14, NAA50, CDC42, DHPS, NPLOC4, HSPD1, ANAPC2, MRPS14, MRPS23, FNTB, TRAIP,
TPI1, RPS25, PAK1IP1, HARS2, POLR3F, MAD2L1, CENPK, NOL6, SNAPC2, RPL31, RPS8, GEMIN5, SNRNP40, PRMT5, CTPS1, NLE1, CAD, CDT1, MPHOSPH10, SNRPB2, TWNK, CHD4, RPS28, NIFK, CAPZB,
SRP54, ATP6V1A, HYOU1, VMA22, MRPL12, HINFP, MFAP1, SUPV3L1, PFDN6, SNAPC1, SMG1, IPO13, NDOR1, AP2S1, THG1L, RPL35, MYC, PMPCA, COPZ1, CDC37, HNRNPL, QRSL1, NOB1, RRS1, POLR2H,
PAM16, WDR5, SRSF11, NUP160, TINF2, DDX41, WDHD1, PGAM1, HNRNPH1, SNRPG, SNF8, SNRNP70, MAD2L2, WTAP, TNPO3, GTF3A, INTS1, CHMP6, UBE2M, NHP2, SF3B1, SUPT5H, EXOSC4, RPL27A, CNOT1,
DAD1, NUBP2, GARS1, MTOR, RBM19, SPC25, CMTR1, EIF3B, TOMM20, RPL7A, NOC3L, TICRR, POLR2K, NVL, TMA16, ZMAT5, IK, NOL9, PKM, NUP85, SLC25A26, ALG2, EIF2B3, LETM1, DPH3,
LSM3, RPL38, MED11, GTF2H4, BANP, GPS1, GNL2, NGDN, TUBGCP4, RPS24, TTK, CENATAC, SACM1L, ZNF559, SAP18, XRN2, RPS18, KRABD5, EMC3, TYMS, SKP1, DDX42, GMPPB, AARS2, RNMT,
RPS12, INTS4, TUBA1C, GTF3C6, POLR1H, PPIE, RPLP1, AHCTF1, RARS2, XRCC6, NSF, MBTPS1, GTF2E1, DCTN6, SEC13, MRE11, KAT8, JAZF1, POLR2F, MEPCE, PSMC4, CSTF3, IPO7, SENP6, NACA,
KIF18A, RPP30, DMAP1, HSPE1-MOB4, EIF3E, WDR7, MSTO1, CDH2, FAM25G, NOP56, PMVK, FARSA, RAD51D, TSEN54, RPS27A, ARCN1, ANAPC15, PSMD1, BRAT1, PSMD6, EIF5A, THOC7, CREBBP, RPN1, SNAPC3,
AP2M1, TSPYL5, TXNL4B, DNAAF10, METTL3, PTCD3, RPAIN, PPP1R10, PWP1, RBMXL1, AURKA, RPL37A, NUS1, ELOB, LARS1, SCD, SART3, CDC73, RPTOR, MRPL23, GEMIN6, PAXBP1, OIP5, MRPL20, EMC1,
EXOSC6, EIF2B2, DARS1, HSPE1, CHCHD4, SMC6, INTS7, DHODH, NRF1, HEMK2, MRPL57, RPP14, TAMM41, SOD2, RAC1, POLG, RAD51, PRORP, PSMC2, NAE1, CIAPIN1, PRPF38B, EIF4A1, MCM3, INTS2,
RPS15, YRDC, NME6, RRN3, KDSR, RRP1, ZNF207, SRRM1, EEF1A1, RPL15, NELFCD, POLR1E, VMA12, SPDL1, CDAN1, VIRMA, SYF2, TRAPPC8, DDX20, HNRNPU, NHLRC2, EXOSC1, MCM3AP, MED6, NOL7,
POLR3D, PREB, HAUS4, TRAPPC1, PTPMT1, EP400, SLC7A6OS, ANKRD20A2P, CCNA2, PSMC6, RPS3, MRPL39, PPP1R8, CEBPZ, ELP6, HNRNPC, TTC4, SGO1, HMGCS1, RBM25, RARS1, ACTR10, ELL, NRBP1, PPA1,
ILF2, SF3B6, PRPF4, UPF1, DDX23, SRSF1, PPP1R7, HAUS3, FIS1, NOC4L, DDX24, RBBP6, PSMB1, DDX19A, SNUPN, RPL28, NOP14, RPS5, GRPEL1, SKIC8, LTV1, AQR, POLR3C, MED22, NUCLEOLIN,
MRPS12, COPG1, RCL1, CCNH, SMNDC1, UQCRH, EIF3D, RMI1, TIMM9, LSM4, AHCY, ZBTB11, MVD, BRF1, PRPF40A, LSM5, RPA2, MRPL45, BRD4, ZNHIT3, DDX18, ITGAV, CHERP, MRPS11, PMF1,
DDOST, PSMD2, SF3A3, PPIL1, PSMB6, FTSJ3, ORC5, UBA3, CCNK, POLD2, HSPA5, POLRMT, NUP214, TUBGCP3, MRPL55, GNL3, AQP7, CPSF2, NUP205, TRMT5, INTS14, TRAPPC11, XRCC3, XPO5, MRPL28,
CMPK1, SETD1A, SON, CTR9, GNB1L, SRP14, INTS5, TPX2, RBM48, MRPL16, RFT1, NELFA, RPAP2, TAF2, H2BC11, CCT6A, RTF2, DNAJC9, HDAC3, CDC6, MRPL33, MRPS16, CHORDC1, KANSL3, ADSL,
PRKRA, POTEG, EFL1, SSBP1, FARS2, MRPS24, C1D, TAF5, PGD, SMC5, SKA3, UBE2C, MRPL18, ACTR2, DDX59, HYPK, ERCC2, NUDC, MRPL53, EIF3M, POLR1F, ZC3H8, EIF2B1, GTF2H1, KIN,
RPP40, MRPL15, YEATS4, RIOK2, PPRC1, HSCB, LRPPRC, POLG2, PPARGC1B, GRB2, PSMC1, METAP2, TCOF1, TOMM40, RPS2, INTS8, RPL13, GINS3, UTP23, SRP72, H3C15, RBBP4, PSMD12, RFC4, RCC1L,
PSMD11, DDX51, SUPT16H, PPIL4, DPH6, SLC35B1, H2BC14, CFAP20, H2BC13, TRAPPC4, BORA, NOL12, MNAT1, UTP18, LCE1C, TUBGCP5, GJA3, PNKP, MAT2A, GTF3C4, ABCF1, PSMG3, GRWD1, UMPS, HAUS6,
MRPL10, RBM28, CENPT, CRNKL1, RPL26, CINP, NRDE2, MRPS25, KDM8, CDK11A, MTG2, NSMCE3, RPL23A, ELP5, LSG1, AFG2A, NAPA, COASY, AFG3L2, MED18, HNRNPM, RBM17, ANAPC1, DHX9, STX5,
TOPBP1, WDR33, ST20-MTHFS, BOP1, LSM10, DAP3, GTF2E2, RMP64, SEC61G, UPF2, NXF1, RBBP8, TTI1, EXOSC9, PRPF3, PNPT1, ATP6V1C1, CYC1, SRFBP1, RPS7, SEM1, VMP1, ELP1, TFIP11, CDCA5,
ETFB, ATR, ZFP90, DPH5, ACTR8, ZNF236, UTP6, CCAR1, MIS18BP1, EBNA1BP2, NUP62, EXOSC7, POLA2, PLRG1, RPL34, GALP, TRAPPC5, GTF3C2, DIS3, TKT, PTK2, TBCA, COPS4, SEH1L, EIF6,
ZCCHC9, MRPL46, EIF4G1, ATP6V1E1, ELP3, FBXO5, TAF7, CACTIN, EEF1G, TOP1, PLA2G10, RAD17, MED17, ORC1, CEPT1, NUP43, CHAF1A, SFSWAP, RRP15, USPL1, MRPS35, HGS, EPN3, TBCC, E4F1,
ANAPC13, HMGN2, UBE2L3, KIF14, STIL, CCT5, ASNS, ADAT2, RAD51C, TLN1, TAF1B, PSTK, NDUFAB1, SNRPD3, POLR3E, TPR, WDR83, MRPL47, GEN1, SNAPC4, ANKRD49, TRMT61A, OTOP1, MRPS7, SKP2,
NOL11, UBAP1, AATF, HJURP, DDX6, ATP6V1H, IPO11, SNIP1, WDR70, PABPN1, FAF2, SPCS2, UQCRC2, UFD1, MRPL41, VEZT, ADAT3, INCENP, DNLZ, WARS1, VPS13D, CDC40, RIOK1, SEPSECS, PCF11,
SEPHS2, RPS3A, MRPS27, DSN1, RPIA, GTF2F2, VRK1, CYCS, NCAPH, GOLGA6A, PPP1R2, MIS12, FOXR1, GTPBP2, KRI1, C9orf78, RPN2, URB2, MRPS5, INTS6, ATF4, ANAPC5, PAF1, UTP25, ESF1,
PPP1R11, RPAP3, PI4KA, CHGA, NSUN4, DICER1, SDHC, SMG5, CUL1, DNAJA3, NUBP1, SURF6, SMG6, DPH1, NAA25, TERF2, SASS6, NUP98, MRPL22, AASDHPPT, RPF1, CFLAR, BCAR1, RNF4, TSLIG1,
ZBTB17, ZNG1B, RNASEH2A, NCKAP1, MRPL49, TEX10, OR8D1, YAE1, CENPA, TIPIN, STRN, PYM1, ARRB1, XRN1, GFER, DCTN2, UQCRB, DPH2, PFN1, SUPT4H1, STX18, VHL, ATP1A1, COPS8, SART1,
SMC4, LSM11, TIMM13, MRPS2, ERCC3, ARFRP1, TSFM, BCL2L1, UBA52, SPCS3, RPL17-C18orf32, WSCD2, ANAPC10, SF3B2, NFYC, MRPL4, MED26, GTF2H2C, COPE, NCAPD2, DOLK, CDK2, NAA20, SMN2, LRRC37A3,
TMEM258, USP39, ZNHIT6, SIN3A, PTPN23, EIF4E, NUCB1, H2AX, PDCD5, EXOC4, GOLGA6L6, XRCC2, NPIPA5, ZBTB35, NARS2, RBM39, TUBA1B, DNAJC8, PSMD8, VPS35, ALYREF, GAK, TPRKB, RNASEH2C, GOLGA8R,
POP1, DCPS, GTF2H3, ZNHIT2, ZC3H13, MED7, THOC3, CFL1, THOC5, TAF10, MYBBP1A, SRRT, POT1, OR5K2, CCNL1, WNK1, MRPL14, GTF2A1, SYT1, SDC1, MRPL13, ROMO1, SPDYE1, WBP1L, ORC4,
EIF2B4, ISG20L2, ELAC2, PDAP1, GEMIN7, YEATS2, TFAM, COX7C, GTF3C5, DCTN3, PIK3R4, ITGB7, EIF3H, TAF1A, CHCHD1, SRCAP, NBEAL1, MRPS10, PCBP2, COQ4, NSL1, NCAPH2, KLC2, COX5A, PTBP1,
SRP9, TMED7, EIF4B, CTNNBL1, ARID3A, KAT5, POLR1G, H2BC4, ALG1L1P, SDHD, EIF3F, HMGCR, ZSCAN20, MIPEP, TPT1, U2SURP, WARS2, ZC3H18, NUP107, EXOSC3, EEFSEC, RUMY2, DSCR4, TAF8, ELP2,
DDX21, PNN, NOPCHAP1, NFYB, MRPS9, THAP11, NOLC1, H2AC6, PFDN1, CRKL, COPS2, NCAPG2, MRPS18A, RTTN, PHAX, COG3, MRPL19, MAU2, NAA35, HAMP, TSG101, CHTF8, RPS21, MRPL48, CCDC59,
MED20, EIF5B, PPP6C, BRCA1, GOLGA8K, CEP131, TTC1, AGAP5, TICAM2, FXN, PLEKHG3, CLSPN, USP8, FAM86B1, OR2T3, ORC3, DENR, MRPL38, NUP88, AGAP6, RNF8, H2AC12, FNBP4, WDR46, GMPS,
MED21, CENPH, C7orf25, TELO2, ESS2, H2AC20, HSPA14, XRCC5, BCS1L, SET, UBE2D3, CHMP7, CNN2, UTP3, CENPC, RPL36, MRPL2, GTF2H2, NOL8, PSMG2, SUGT1, CLASRP, ZNF254, MCMBP, TTF2,
CWC27, UBR4, PTPA, HLA-C, COA7, URM1, PARS2, SRP19, LENG8, DCTN4, NPEPPS, BUB1, ATP6V1D, BRCA2, PDE4DIP, SDHB, ADRM1, MRPL17, VPS41, ATP6V0D1, ARPC4, TMED8, AIDA, RANBP2, RPL6,
KNL1, MFN2, TNNT1, CHMP4B, ERAL1, DHX36, NMT1, MRPS18B, HOXD13, MRPL35, NOTCH2NLA, GOSR2, NOM1, PPY, NPHS1, CCNB1, DHFR2, TGS1, COG2, GBF1, TBC1D3B, H2AC13, RTRAF, PTPN11, NOC2L,
ITGB5, INTS13, WDR36, YJU2B, MRPL32, NUP54, PISD, MED9, RRP7A, GET1, CENPL, TPP2, COX5B, IYD, MRPL30, SCFD1, NOP53, SDAD1, HEATR3, RPL22, ARGLU1, CKS1B, IPO9, DHX16, GATC,
PSMG1, GEMIN4, PSD4, UTP11, REV3L, MOCS3, PPAN-P2RY11, LURAP1L, PELO, EMC4, SRP68, SLC7A8, UFM1, BTF3L4, COA6, TSEN2, COG4, PNO1, GMNN, UQCRC1, CHMP1A, SRSF10, CXCL14, OR1J1, TIMM44,
TMED2, POGZ, BARD1, AURKAIP1, ELMO2, KTI12, EIF2B5, TEN1, VPS72, SERBP1, DHX35, ACHE, NKAPD1, CENPS, VPS33A, DCTN1, GATB, TUBGCP6, SPATA31A6, AKIRIN2, MRPS22, TBP, RPS19BP1, WHAMM, MRPL40,
SUGP1, ADAR, BAP1, PRRC2A, BDP1, SEC63, PALB2, IFITM3, ACO2, KATNB1, RRP36, RAD50, HIRA, ZNF382, EIF2AK4, ATL2, GSDMA, VPS18, METTL1, MRPL37, GTPBP1, TRAF2, SCAF1, GTF3C1, KRT18,
H2BC6, ZNF317, NPM1, RBM42, EXOC8, CUL3, ACTB, PC, BRD2, DDX19B, GPHRA, GPX5, CMKLR1, LIN9, CUL2, NPIPB6, EEF2KMT, CPNE7, TMEM184A, NUDT4, SSB, EIF4G2, COX17, DARS2, CCDC9,
TMEM132A, SRSF6, RGPD6, ZNF492, SDHAF2, NBPF11, PNISR, KCTD10, DR1, CPOX, DIMT1, MYADM, MED28, THOC1, OR1D2, DCLRE1B, KCNC3, COX6C, TGFB1I1, BCLAF1, RBAK-RBAKDN, MTG1, SLC25A3, TUBA1A, INTS15,
AAMP, NBPF3, HOXA13, PPP1CA, YBX1, DNTTIP2, SRRM2, DEK, DDTL, SEC61B, ICE1, PDCD7, TFB1M, FLII, RPSA, ATRIP, KRT10, NUMBL, OR51E1, LINC03040, MRPS26, NAF1, MYO1H, OR7A10, KIF20A,
ANLN, FGFR1, SNRNP48, H2BC17, CPSF6, GPATCH1, FNTA, LIG1, PTCD1, EWSR1, PABPN1L, OR1E2, OSTC, SMARCA5, CRLS1, IFITM2, ARPC3, VPS37A, DIAPH3, RNF20, IFT70A, MEN1, TRMT10C, NUP155, TAF12,
OR7A17, PSMD9, SMARCB1, EXT2, NCAPD3, TP53RK, RPL7L1, GRAMD1A, PPME1, PPIL2, TFDP1, CCDC144NL, UNC50, PPA2, FMC1-LUC7L2, WDR25, CSNK1A1, RPS27, GOLGA8N, PRPF18, HSD17B12, H2AC18, OR2M3, MPHOSPH6, TAF1D,
PAXIP1, RPL41, HUS1, WDR24, UQCRFS1, TSEN34, CCDC174, NSMCE2, CTU2, RPS10, SEC62, PARN, MRPS34, SLC39A5, H3C13, GCN1, TRIP13, XYLT2, SAMM50, SLC35B2, TBCE, PDCL, TNNT2, DDN, BCCIP,
SLC25A28, PPM1E, HAUS8, CHLSN, LCE3C, RAD52, MRPS28, DLG1, TMCO6, CCDC86, VTA1, CACNB3, OR2T4, H2BC3, RPL35A, TARDBP, CFDP1, TTI2, SOCS3, ISCA2, CLDND1, MRPL9, TRUB2, UQCRQ, FDPS,
RFFL, PAGR1, PI4KB, RPUSD4, TOR2A, CFD, PFDN5, RIC8A, RNF5, ELOC, SMAGP, RNPS1, ZWINT, SUMO2, CIT, MKNK1, ATP5MF, RTEL1, FERMT2, NUP153, ATP5F1D, DDX52, EXOC1, RBM18, WDR4,
PPIA, GLTPD2, KANSL2, ATXN7L3, KRTAP4-2, GTF3C3, UBXN4, HSP90B1, CBX1, RPL30, BRAP, H2AC14, ZNF442, CDC26, EMC2, NELFE, CENPE, KDM2A, TNFAIP2, MRPL34, OR1J4, REV1, CADM4, TMEM150A, ASB4,
SRPRB, COX15, POTEC, NPAT, PXN, GOLGA6L10, OR6F1, EXT1, NDUFS5, RNF14, ACSL3, CCND1, EXOC7, FAM32A, VPS51, NPIPA1, KRTAP5-7, PHF12, BTAF1, GET3, HECTD2, GABPA, BOLA2, GADD45GIP1, MZT1,
RBFA, RCOR1, H2AC4, MED27, MRPS15, YAP1, RPL13A, PPP1CB, CCT7, GGTLC2, GGNBP2, ZNHIT1, CRYAB, NOS1AP, NCOA4, SDHA, SLC38A7, UBC, PRDM10, CCDC144A, FKBP3, TUBB3, RTF1, NUDCD3, H3-3A,
EXOC5, ZNF468, COG8, JMJD6, GEMIN2, CEP192, VPS29, RPL36AL, YY1, ANKRD36, SLC7A5, MOB4, CWF19L2, OGDH, PEX6, INO80, PLEKHN1, ZNG1C, TIMCC, CCDC159, EXOC3, BTF3, TSLIG3B, HCRTR1, ALX3,
ZNF14, RPP38, SGF29, HS3ST6, PPIH, MRPL27, GYS1, CEP152, CYFIP1, PSME1, MANF, CTC1, ENO1, IMPDH2, CORO7-PAM16, NDE1, LCN10, TRIP6, ZNF480, ACIN1, MRPL3, CHTOP, INTS12, CAP1, RIF1,
H2BC10, WHRN, INS, FIP1L1, TUSC3, MRPL44, EIF3J, SLF2, ACTR3, NUP35, PCYT1A, HS6ST3, OR2T34, KRTAP9-8, LIG3, LRRC37B, TRPV3, ING3, TADA3, TRA2B, SH3RF2, YTHDC1, OR8A1, PKN2, TUBB8,
ATP5F1A, FKBPL, TFAP4, ELP4, C8orf44, CDK4, BHMT2, RHOA, EDAR, SLC39A10, HOXB13, NUFIP1, DDX11, ZNF284, ZNF763, RGPD4, SLAIN2, LCMT1, SLC35G6, PCNX3, ACTR1B, ZBTB4, TBL1XR1, C19orf12, DDX46,
IDI2, KCMF1, HAUS2, ASH2L, RNF40, EMC6, UROD, COQ5, MAL, BCAS2, ABCB10, ATP10B, ZNF728, TRMT6, SUN5, DPPA5, SLX1A, PDPK1, COX10, POP7, FSAF1, HERC2, GOLGA6L1, METAP1, C1orf216,
EDC4, KLHL11, USP7, COX11, B3GLCT, ELOA3BP, ST20, PDCD6, ZNF202, INO80B, BTBD9, SREBF1, MAD2L1BP, E2F1

Screen: Cell-essential genes in 639V
To identify gene hits at an FDR < 0.05, ORCS estimated FDRs for the CERES Avana dataset using customized gold-standard positive and negative sets of genes. The custom positive set included genes essential in at least 90% of cell lines in both the CERES Avana dataset (PMID:29083409) and the 10 lines included in Bertomeu et al. (PMID:29038160). The custom negative set included genes essential in zero cell lines from one of the two datasets and in <=10% of the other dataset.
Cells: 639V (Cancer Cell Line)
Setup: Timecourse, 21 Days
Phenotype: cell proliferation
